Organism: Mus musculus
Source: Enrichr library RummaGEO DrugPerturbations 2025
Set type: genes differentially expressed after treatment with a drug or compound
Resource: https://rummageo.com/

Up-regulated or higher (1111):
Yipf3, Med1, Ppp1r26, Noxo1, Cited2, Clec16a, Zbtb42, Cemip, Atosb, Dnajc15, Ctdspl, Ppip5k1, Acot6, Tradd, Ctnnd1, Gnb1l, Nuak1, Trib2, Fam110b, Slc18a2, Sephs2, Cacnb3, Thap7, Gna13, Ano9,
C1qtnf2, SI, Ice1, Klf3, Rab27b, Necab2, Tanc1, Slc61a1, Zfp513, Sppl3, Tmem132a, Padi4, Igsf11, Traf6, Cxadr, Pars2, Fbxl8, Susd6, Tigd2, Shq1, Slc16a6, Mageh1, Mog, Ube2r2, Golph3l,
Irf2bp1, Rbm33, Clint1, Kcns3, Fhip2a, Abcc3, Lratd2, Ythdc1, Fam53b, Foxo6, Tm9sf2, Sacs, Arnt2, Basp1, Cd99l2, Tmco4, Slc35b2, Plxnb1, Ism1, Amigo1, Pgcka1, Sc5d, Kcnj8, Wnt7b, B3gnt2,
Rp9, Ythdf1, Lurap1l, Slc27a1, Cdc42ep2, Syne4, Avpi1, Xk, Il17d, Btd, Tmem64, Plcd4, Bpgm, Slc10a2, Slc67a2, Yap1, Rlim, Zfp652, Mylip, Rab43, Dlgap4, Armc5, Wipf2, Dao, Naa30,
Sftpd, Spsb2, B4galt4, Pde12, Ifi44l, Tmem11, Prss8, Krcc1, Tbc1d23, Barhl2, Cog8, Donson, Tnfaip8l1, Cdc42ep4, Dlg5, Zdhhc14, Manba, Cbx8, Kdm5b, Dot1l, Nsun6, C1qtnf4, Ptpn18, Lbhd1, Zdhhc5,
Rab11fip1, Mansc1, Fhip1b, Slc25a47, Trim6, Dusp4, Fem1c, Pgp, Pgpep1, Fkbp15, Trak1, Man2b2, Wdr81, Nlgn3, Rnpepl1, Mbtps1, Ctsk, Homez, Gpr4, Klhdc4, Mfsd2b, Mul1, Sack1h, Bcl2l14, Tmem178, Syt14,
Mrpl50, Mims1, KIAA1614, Cdh6, Tmc6, Clec12b, Kdm3b, Cables1, Aspdh, Muc1, Tpgs1, Srrm3, Plekha7, Tbx15, Aldh3b1, Mpv17l2, Slc30a1, Rev1, Guf1, Pcdhgc5, Chd7, Sofu1, Pcnx4, Slc35g1, Elovl7,
Mrnip, Tcn2, Dido1, Mfsd1, Hhipl2, Fzd8, Hs3st5, Grpel2, Gabrp, Zbtb2, Tpcn2, Apom, Rbbp6, Pcolce2, Rhog, Nsmce3, Xpo6, Exo1, Gpr39, Txnl4a, Glmp, Mlph, Muc4, Slc26a9, Plxnb2,
Slc25a45, Mrpl51, Ctsh, Usp3, Slc28a3, Krt80, Vangl1, Erlin2, Gprc5c, Fut2, Trim13, Exo5, Adgrg1, Galc, Sel1l3, Slc2a1, Slc41a1, Htra4, Ppp1r16a, Arhgap35, Slco3a1, Neurl1a, Tmem19, Sipa1l2, Urgcp,
Slc48a1, Faap100, Med18, Wdr55, Tlr4, Pard6g, Socs6, Hs6st1, Wdr6, Pigr, Ythdf2, Slc17a5, Dse, Shroom3, Specc1, Phax, Vtcn1, Dag1, Sobp, Ccr1, Lamp1, Nceh1, Setd1b, Qsox2, Kcnk1,
Mapkapk3, Angel2, Map3k1, Zgpat, Cables2, Coil, Gemin4, Pex11g, Mrps17, Rhbdf2, Rad52, Emc1, Eid2b, Dmac2, Myo1d, Fam32a, Dcaf5, Mtnap1, Marchf8, Arid1a, Lsr, Als2, Ubox5, 2900026A02Rik, Ppp1r3e,
Foxi3, Kcnk3, Ttc33, Zfp609, Fam180a, Timm17a, Sema4b, Ttc4, Gpt, Gipc1, Aar2, Ap5s1, Cwf19l2, Smim38, Lgsn, Thumpd2, Zfp62, Armc10, Lrfn1, Zfp579, Arhgap5, Rprd2, Ttc9, Endod1, Spmip7,
Thap12, Igf1r, Mpv17l, Gpank1, Cldn1, Tm2d2, Fgd3, Dedd, Cfp, Kif3b, Ankrd50, Myo10, Ocln, Rnf19a, Ado, Vcpip1, Ccser2, Arhgef5, Vwa7, Masp1, Cmtr2, Rpe65, ZNF707, Son, Nxt1,
Asdurf, Ssh1, Degs1, Igip, Cgnl1, Nectin2, Chchd10, Zdhhc1, Ppp1r14d, Ahdc1, Rab15, Tbc1d9, Galr3, Chst7, Ets2, Harbi1, Dmrta2, Wbp1l, Tmem102, Acer3, Actn2, Tdrd9, Nup62, Slc5a9, Acacb,
Naif1, Pura, Fhdc1, Scml1, Npc1l1, Vgll4, Acot11, Pomk, Ccdc24, Rft1, Nudt18, Nck2, Btbd6, Myo1e, Tgm5, Cdk9, Rab9, Zfp775, Rrs1, Rbm15, Alas2, Garem1, ZNF606, Serpinb11, Rbm15b,
Trappc5, Man1a2, Irak2, Fut8, Htr1d, Anks1, Ppm1d, Tmc1, Rpusd1, Usp11, Fyb1, Csnk1g1, Lrrc4b, Zbtb7a, Slc26a4, Phospho2, Crebzf, Maml1, Nck1, Zfp90, Rnf103, Kctd6, Zhx3, Rnf146, ZNF280B,
Sec31b, Slc35e4, Slc25a28, Hnrnpa0, Map3k4, Grpr, Tapt1, Ncstn, Tgfbr1, Tmem164, Sfmbt1, Klhl32, Thrb, Cdsn, Brf2, Rell1, Mbtps2, Dnajc25, Gdf6, Apex1, Sdc1, Grb7, Emx2, Inava, Stap2,
Smim15, Plpp7, Steap1, Napepld, Bhlhe40, Slc9a2, Abt1, Ptpn9, Fxyd6, Myo18a, Smim26, Gcnt1, Vsig10, Kcnq1, Prkcz, Kazn, Asb8, Zbed3, Perp, Dab2ip, Osgin1, Tubgcp6, ZNF597, Zfp518b, Sel1l,
Rilp, Tmem115, Rpl5, Plekha2, Znrf3, Champ1, Cemip2, Klhl25, Zdhhc13, Tgif1, Fkbpl, ZNF777, Btbd9, Rorc, Zfp697, Gjb1, Shank2, Gdpgp1, Meltf, Aak1, Dcbld1, Trim39, Abhd17c, Dennd1b, Cd300lg,
Fbxw9, Cox7a2l, Ppm1a, Limd1, Bmpr1a, Mal2, Mad2l1bp, Chmp1b, Igsf3, Toe1, Fam171a1, Taf5l, Tmc4, Marchf2, Trpv6, Tti1, Zfp451, Ccdc71, Syngr2, Setdb1, Mapre3, Sgms1, Zbtb25, Tulp4, Zfp212,
Wls, Mettl26, Phf20, Asphd2, Bend3, Zbtb21, Auts2, Zbtb38, Sdhaf1, Lrrn2, Sall2, Gna12, Snx24, Scx, Tpst2, Col27a1, MORC2, Dhx30, Efl1, Lars2, Sltm, Mrps2, Plekhg5, Lrig3, Aplp1,
Papss1, Rab17, Podxl2, Exoc8, Tex264, Fbxl5, Dpp7, Fhip1a, Mcf2l, Fam117b, H6pd, Zfp639, Fbxw2, Arl4c, Ext2, Dyrk3, Klhl36, Sp5, Shisa4, Tnrc18, Pop7, Mtmr10, Stk11, Enc1, Trim32,
Maml3, Bcor, Retreg3, Ntf5, Tspyl5, Rnase12, Plekhm1, Sipa1l1, Sertad2, Scaf1, Yod1, Cd24a, Tysnd1, Lipt1, Sox8, Khnyn, Tox3, Vmac, Ipp, Nemp2, Plce1, Fancc, Tmprss5, Tm9sf1, Ctbp2,
Pmepa1, Ptp4a2, Tssc4, Clptm1l, Plekhh1, Tldc2, Nhsl3, Hapstr1, Coasy, Hspbap1, Fignl2, Klhl15, Sdhaf2, Clcf1, Col20a1, Alg9, Mmaa, Hs1bp3, Cpd, Sdcbp2, Rasal1, Mex3a, Pnrc1, Pdgfa, Gjb3,
Mgat1, Cd164l2, Bloc1s3, Lcmt2, Il36b, Cntf, Ackr5, Ddhd1, Rin2, Shisa2, Itgbl1, Arhgef28, Mroh2a, Nipal2, Lsm10, Foxo3, Csnk1g2, Nudt7, Fcer2a, Spint1, Gnb3, Fnbp1l, Tmem70, Sdc2, Fbf1,
Il17a, Cyb561, Fpgt, Lrrc8d, Tmem95, Ephb3, Cdca4, Pdzd8, Naglu, Ccnt2, Kctd3, Ctdp1, Bbln, Ndufaf1, Dcp1b, Fabp3, Pkp3, Arhgap27, Krtdap, Aif1l, Arhgap42, Gdf15, Hyal2, Adam17, Tuft1,
Atmin, Prr7, Zfp770, Bcl9, Rere, Kif1c, Rgmb, Clcn2, Brip1, Snx18, Adamts7, Ythdf3, Zc3h12a, Mepce, Csnk1e, Ptprj, Spag6, Brpf1, Atxn1l, Grik5, Sphk2, Exosc6, Uqcc3, Eppk1, Panx1,
Aspa, Stimate, Terf2ip, Dyrk2, St14, Rpp25l, Tnn, Srrm4, Zc3h10, Rabif, Ap4m1, Galnt3, Spred2, Ctxn1, Lad1, Tent5b, Itpr3, Zfhx3, Nectin1, Efnb1, Ebf4, Wdr91, Mrpl46, Rtn4ip1, Barhl1,
Galnt12, Plekhg6, Acsm3, Tmem203, Gal3st1, Arhgef38, Sugp2, Tacr1, Samd10, Scyl3, Kbtbd2, Wdr73, Lime1, Sde2, Mrpl16, Nedd9, Gabre, Ubd, Ccdc127, Hsf4, Nup42, Amdhd1, Slc45a4, Ndst1, YAE1,
Gckr, Peak1, Ccdc51, Wfs1, Adam28, Cenpb, Tstd1, Erbb3, B3galt4, Lrp5, B3gnt7, OR7C2, Rasl10a, Strc, Fbxo46, Nherf1, Itgb5, Spata2l, Snip1, Plagl2, Nmur2, Plekhf2, Ddit4, Apobr, Oxsm,
Tmem168, Fdxacb1, Zbtb10, Agpat2, Hgfac, Det1, Ddx39b, Zbtb26, Slc49a4, Ube2l3, Mrps34, Klf13, Tpp1, 2510039O18Rik, Mogat2, Snap47, Kdf1, Abhd13, Repin1, Zfand4, Lrp10, Gpc4, Mesd, Tm9sf4, Tnrc6c,
Gas2l1, Fam20b, Tada2b, Rtkn, Borcs6, Nhs, Cdk19, Adgra3, Lnx1, B3gnt3, Uqcrq, Coa3, Polr1d, Plpp2, Islr, E2f3, Kctd18, Scyl2, Fgf15, Ctnnbip1, Mrpl14, Hoxb5, Tmprss4, Rexo2, Cdkl3,
Sh3bp4, Pomgnt2, M6pr, Rdh14, Rffl, Epcam, Cmya5, Tmem167, Mast2, Glb1, Tmcc1, Ubiad1, Serpina7, Synj2, Cln3, P4htm, Uqcrfs1, Ercc4, Foxo1, Virma, Fam124a, Mims2, Trim67, Mmp15, Lrfn4,
KIAA1958, Fbxl7, Pla2g12b, Cpt2, Pcif1, Fmo4, Hoxd3, Ezh1, Tbcc, Ccdc9, Luzp1, Zkscan6, Elf4, Kif13b, Rxra, Gemin7, Ranbp6, Btc, Zfyve1, Esyt2, Rictor, Slc17a6, Dcstamp, Zkscan17, Gprc5a,
Chpf, Garin1a, Ifnar1, Ermp1, Bend7, Ift70b, Hnmt, Arrdc3, Smpdl3a, Slc35b3, Pwwp2b, Cpped1, Pigm, Rassf10, Kcnj14, Sh3tc1, Chrnb2, Frs3, Zkscan1, Tacstd2, Ltbp3, Mrpl43, Manea, Rab35, Ccdc149,
Fam110a, Ehf, Fam131c, Slc26a11, Sco2, Spef1, Arf6, Etv5, Sac3d1, Dyrk1a, Ginm1, ZNF623, Mrps23, Kbtbd7, Foxr2, Syngap1, Ormdl1, B3gnt9, Slc35f5, Dennd2b, Trappc3, Unc45a, Furin, Rassf6, Rufy4,
Hdac7, Tigd5, Ccny, Inpp5j, Fuca2, SIAH1, Tmem62, Arid5b, Proser2, Gtf2a1l, Atn1, Cxcl17, Ppargc1a, Rims2, Tmem44, Nfatc3, Ttll10, Ajuba, Rmp64, Megf9, Bcl9l, Eps8l2, Smim12, Esr1, Usf3,
Nsrp1, Nckap5l, Kif1a, Tnfrsf1b, Faah, Slc35c1, Kank1, Lpcat4, Stk11ip, Ttc39a, Ifnlr1, Ncbp2as2, Galns, Erc2, Zfp637, Galnt1, Cdc42ep5, Clu, Micall2, Hoxb7, Stk38l, Spns1, Mtcl1, Fadd, Ddx19b,
Obp2b, Haus6, Tcf20, Capn5, Mrtfb, Hoxb4, Wdr54, Ivl, Slc25a51, Lin28a, Cant1, Pld2, Rskr, Paxbp1, Ints5, Elac1, Slc22a5, Vamp5, Tyro3, Gipc2, Traf4, Stoml3, Ubald1, Rab20, Dnajc14,
Lipt2, Lrfn3, Vasn, Paqr9, Kmt2b, Fbxo36, Ccnl2, Zhx2, Ubap1, Ca9, Kctd4, Osbpl7, Nxph3, Cacnb1, Xkrx, Dlx5, Tbc1d2, Crk, Trp53inp2, Zxdc, Prpf4, Amigo3, Pxylp1, Pla2g12a, Kcng2,
Trp53i13, Ccdc71l, Atxn1, Wtap, Sema3f, Naa60, Riox1, Bace2, Arhgef16, Cnnm3, Fchsd1, Mycbp2, Lrig1, Nanp, Pon2, Sox11, Hps6, Adnp2, Pcyox1l, Zbtb1, Map10, Fam220a, ZNF292, Sema4c, Retreg2,
Avil, C8b, Epn3, Hsd17b1, Spryd4, Prr12, Frat2, Atp9a, Prep, Caskin1, Bsn, Zswim1, Sds, F2rl1, Ucp2, Pank1, Otud1, Foxn3, Sms, Gprin2, Fjx1, Cep170b, Pcnx1, Macir, Msantd3,
Klhl42, CYP21A2, Frat1, Tdrd3, Slc35f6, Itga6, Slc60a1, Tab2, Bcl10, Pnck, Golt1a, Zfp628, Atp6ap1, Ncoa7, Tusc1, Lats2, Lama5, Usp51, Dhrs13, Fdx2, Erbin, Rundc1, Mief1, Itga3, Lpo,
Ttc13, Traf3, Cstf1, Irf2bp2, Cbll1, Capn15, Ssh2, Il13ra1, Tpra1, Chrd, Setd1a, B4galt2, Cln8, Gabpb1, Nr2f1, Pard6b, A4galt, Stau2, Sec22a, Fem1b, Ncald, Lrrc14, Heca, Slc37a1, Tgm7,
Zfp865, Minpp1, Vps18, Hps4, Npdc1, Tnfaip3, Trim15, Slc24a3, Tektip1, Celsr2

Down-regulated or lower (921):
Wdr35, Cpsf3, Nfx1, Fcrl6, Ppp6r1, Sbf1, Capn3, Cltc, Picalm, Tnfaip6, Ndufb2, Hif1a, Cdc73, Tulp1, Tmem39a, Brms1l, Ankrd45, Hmga1, Xrcc5, Dcc, Actn3, Rchy1, Ctbp1, Rps6ka6, Hif3a,
Nelfb, Slc44a5, Yme1l1, Atp5f1a, Syt3, Rap1b, Ptprz1, Capn6, Gtf3a, Scfd1, Kifap3, Add3, Sigmar1, Olah, Selenoo, Dlec1, Lyar, Rfc4, Elovl4, Klhl22, Dnah1, Cct3, Cnot3, Prdx3, Arl3,
Sfmbt2, Tax1bp1, Gars1, Smarca5, Ranbp1, Brsk1, Tmod2, Bbs2, Aldh1a2, Fam151b, Orc3, Pdk2, Utp11, Robo2, Parp1, Pusl1, Reck, Dut, Snai2, Lrmda, Dnah14, Pcsk1n, Pygl, Ubr5, Mta1,
Lipg, Gemin5, Tcf12, Anxa2, F8, P2rx6, Zcchc24, Drg2, Clec9a, Ebna1bp2, Pcp4, Map2, Cnot6, Brdt, Gli1, Pacrg, Lacc1, Gmppa, Gorasp2, Mest, Iqcc, Cops4, Calca, Ano2, Prkcb,
Sf3a1, Ncapd3, Tmem177, Dazap1, Tacc1, Zfp879, Tatdn3, Paip2b, Eif3e, Alkal2, Septin2, Htr1b, Hnrnpu, Cyb5a, Trim35, Prkaca, Jam2, Psmd1, Syp, Ypel1, Hhipl1, Ntng1, Pus3, Hbs1l, Fcf1,
Zc3h14, Smarcc1, Tmem107, Piezo2, Ksr1, Col22a1, Gnptg, Exoc7, Nme5, Nrcam, Rab1a, Fam161a, Srp68, Hdc, Ank1, Syt4, Tial1, Sufu, Tcea1, Ppp5c, Atp1b2, fh, Tex15, Ptbp1, Ergic1,
Zfyve21, Tmem216, Cox16, Hhatl, Thop1, Cul2, Capza2, Nelfcd, Tfdp1, Letmd1, Vwa8, Nfatc4, Eprs1, Fip1l1, Rnf216, Tuba1b, Pmpca, Bdkrb2, Mrpl47, Rusc1, Capza1, Ap1m1, Sec31a, Wfikkn2, Usp39,
Pola2, Cdk4, Tcp11, Cibar1, Tppp, Ndrg2, Pla2g6, Cog6, Med9, Gpr173, Fsd1, Ube2j1, Csde1, Saxo2, Klhdc2, Srm, Smc4, B3gnt5, Rab10, Ccnh, Bin1, Dguok, Smc6, Lactb2, Mtmr14,
Lsm12, Acad10, Rab34, Smc3, Cetn3, Nsg2, Cldn9, Dnase1, Asns, Cpne5, Ipo4, Copb1, Col18a1, Gatad2b, Hsd11b2, Rnf10, Aco2, Taok2, Nek8, Tle4, Noc3l, Bex4, Rbl1, Eps15, Prr5l,
Best1, Ndufs8, Pqbp1, Dis3, Ubxn4, Mindy2, Pdcd4, Sarnp, Lrrc74b, Srek1, Nudt13, Mpnd, Pik3r2, Sec14l1, Arhgef40, Qars1, Bms1, Nelfa, Nsf, Abca5, Eppin, Poldip2, Bag6, Lamc3, Clybl,
Nasp, Flad1, DYNLT2, Tpp2, Spag9, Cops5, Ubxn2b, Dntt, Psmd6, Dnah5, Thoc5, Mpp7, Tcof1, Mcmbp, Pcm1, Parp3, Gnai3, Polr2m, Dhrs1, Foxred2, Dnaja4, Mrps22, Asb4, Gigyf2, Xpot,
Cabin1, Sf3a2, Papola, Gldc, Trmt13, H3c13, Bdh2, Mob1b, Mmab, Tfg, H2ac19, Katnal2, Ube2q2, Entrep3, Ggt7, Hnrnpf, Rprd1b, Ank2, Col24a1, Got1l1, Vps52, Ubr3, Acap3, Cntn3, Ptpn13,
Sympk, Lgals8, Tekt1, Dpysl5, Itgb3bp, Ccdc66, Snrpn, Rbis, Ift122, Ccr10, Sct, Cops3, Steap4, Top2b, Rnase11, Moxd1, Frrs1l, Ttc8, Supt5, Clstn3, Bphl, Slc6a2, Prmt5, Lrp2bp, Dars1,
Mkrn2, Rhoj, Ctdspl2, Spata24, Prmt7, Polr3b, Micu2, Atf5, Sbk3, Gzmb, Stam2, Snai1, Tsc22d3, Rap1gds1, Cfap263, Gtf2f1, Nr1h2, Arnt, Sult1a1, Bex2, Ecd, Mtbp, Rnf32, Osbpl6, Mapk1,
Ik, Wdr12, Pes1, Cnot10, Upk2, Coro7, Smim41, Septin8, Lgals9, Atpsckmt, Psip1, Eif3d, Cnrip1, Enpep, Ints11, Adamtsl4, Arfgap1, Rxylt1, Ppm1k, Ercc1, Smarca4, S100a10, Ap2a2, Taf9b, Dap,
Fanci, Catip, Mlh1, Tex35, Cfap70, Copa, Spa17, Fam216a, Dnal1, Dhdh, Tmem143, Eif2s1, Abhd12, Rab14, Ddx6, Tmem126b, Shc4, Carm1, Odad3, Tnpo3, Uqcc2, Wdr13, Sh3bp1, Rnaseh2b, Tecr,
Prodh, Mtrf1l, Spon2, Rad51b, Akap6, Rars2, Cbx5, Fhit, Fbxw8, Zfp182, Caprin1, Cdc45, Odad1, Agtpbp1, Mtrex, Atp5f1b, Nup155, Erich5, Ccdc92, Higd1c, Zfp664, HLA-DMB, Cstpp1, Zfp354a, Mthfd1,
Kpnb1, Ap2m1, Emc3, Ing3, Wdr47, Spats2l, Gpam, Dnah2, Brd9, H2ac25, Mcrs1, Lnpep, Cct6a, Sdhb, Smim10l1, Rgs2, Smarca1, Nono, Cap1, Dbh, Mapda, Atf6b, Rasgrp2, Gtf2h4, Nicol1,
Tubd1, Zranb3, Cebpz, Tfpi2, Lta4h, Cenpk, Gprasp3, Eif4g2, Eya1, Mars2, Naf1, Gbf1, Tmem81, Dpf2, Icosl, Nmbr, Snx12, Pcbd2, Dtna, Tro, APOBEC3H, Steep1, Pign, Tmem165, Plekhh2,
Fam168b, Cyp7b1, Snap23, Eno3, Cct7, Bbs1, Acta1, Adad1, Psmb6, Timm22, Nphp1, Ptn, Ptov1, Wdpcp, Celf4, Pkn2, Pdzrn4, Gck, Tsku, Cdc37l1, Smarcd3, Septin11, Rbpj, Mccc2, Asic1,
Polr2b, Heph, Prkra, Edem1, Rbm45, Coq6, Drd4, Fn3k, Plac8, Gpkow, Dctn2, Acad11, Tekt2, Atp12a, Zcwpw1, Ppm1e, Asl, Gnpat, Rhoa, Atp2b2, Patl1, Supt3, ISOC2, Ndufa9, Ndufb9,
Tmem255a, Ston2, Fasn, Ccdc40, Haus8, Crhr2, Ankrd35, Kdelr2, Kcnq4, Mpp2, Ppp1r14a, Actr8, Serpine2, Pdap1, Kcne4, Snap29, Efcab14, Hook3, Golm2, Pnkd, Ccdc170, Scamp4, Cfap43, Jsrp1, Tada1,
Fam181a, Supt6, Uba1, Ccdc187, Itga2b, Pkdcc, Tshz3, Col11a1, Glb1l, Cct4, B3glct, Wfdc13, Map3k12, Tspan6, Ift74, Cyp4x1, Rbm10, Selenof, Prdm1, Gstk1, Ddx49, Csad, Stxbp4, Ckm, Ccnk,
Igdcc3, Rnf207, Pdlim7, Cped1, Gpr135, Tcf7, Fuz, Arvcf, Nptx1, Tmem129, Med16, Nol11, Crbn, Trappc13, Xpo4, Pecr, Rnf17, Gtpbp1, Dpy19l3, Pi4ka, Smarcd2, Cwc15, Trim37, Lman1, Enam,
Palm3, Arl1, Pmpcb, Ccl5, Rap1a, Fbxl13, Pla2r1, Wt1, Xrcc1, Grsf1, Col23a1, Stat5b, Noc2l, Stra6, Smoc1, Acsl6, Dgka, Phykpl, Ruvbl2, Enox1, Pyurf, Clvs2, Strn3, Mamdc2, Wrn,
Plcz1, Polr1h, Echdc1, Tars1, Zfp346, Rad51c, Tardbp, Lamtor3, Atp2a3, Rassf5, Fsd1l, Klc1, Pfkfb4, Xab2, Kcnab3, Ripk3, Rarres2, Mrpl42, Ilf2, Astn2, D2hgdh, Ttl, Pcdh11x, Ccdc8, Ift56,
Spring1, Adad2, Ift57, Fancf, Cenpt, Ddx18, Pclaf, Hadha, Kcnh3, Wdr36, Atp6v0a1, Hspa2, Naa38, Rbbp4, Esyt1, Tubgcp3, Rab3gap2, Cxxc1, Cabcoco1, Arl6ip6, Rpa1, Nsun2, Acat1, Camk1d, Dsg4,
Slc29a1, Lonp2, Phtf1, Zbtb8b, Rab5b, Gpc1, Tnp2, Cep89, Fig4, Cope, Il17rb, Golga1, Prpf19, Akr1b1, Fkbp11, Aldh1l1, Art3, Kcnip3, Drc8, S100g, Fam81a, Jchain, Ndrg4, Clpx, Cadm3,
Vit, Arb2a, Bloc1s6, Wdr70, Smim20, Morc4, Tmem80, Pex5, Adgrl3, Ccne2, Ddo, Tppp3, Usp48, Dpyd, Exosc10, Nmral1, Ddb1, Ak7, Rgs22, Slc13a5, Kcnu1, Gmpr2, Ppy, Cxcl12, Rbm42,
Ecpas, Crocc2, Copg2, Medag, Brd2, Wdr82, Mapk8ip2, Armcx6, Smu1, Noa1, Ccnc, Ednrb, Acaa2, Clxn, Sema5a, Ascl1, Radil, Adam12, Calm2, Mccc1, Lgals1, Cebpa, Slc9a5, Hapln1, Plpp6,
Dnpep, Itgae, Acyp1, Crabp1, Tnfrsf17, Drg1, Zfp239, Tfpi, Ybx1, Brpf3, Scfd2, Ube3c, KIAA0825, Lrch2, Tuba1a, Tnnt1, Pold2, Sec13, Trip4, Rcbtb1, Pcdhb14, Slc5a5, Lrrc46, Chd4, Mtmr6,
Mpi, Scrn2, Slc24a4, Lsp1, Capns1, Fancl, Dkc1, Enkur, Eme2, Stac2, Tcf3, Ppp3cb, Pllp, Mastl, Znhit6, Unc80, Xpo7, Rab1b, Otud6b, Cdc23, Clic5, Sgcb, Wdr5b, Snx4, Chchd6,
Med15, Dync2li1, Ruvbl1, Stoml2, Magt1, Cep112, Ppp1r36, Nell1, Psmc2, Hsd17b10, Cc2d1a, Nt5dc2, Idh3g, Nek9, Hrh3, Agfg2, Nop14, Rit2, Gamt, Pianp, Crip1, Ift140, Mnat1, Babam2, Radx,
Rpp30, Kcnj3, Laptm4a, Ppp1ca, Spats2, Ppp2r5d, Atic, Coa8, Ncbp1, Senp1, Pip4p2, Copb2, Rars1, Myef2, Atp8b2, Psmg1, Gnb1, Tug1, Cfap36, Ech1, Nup85, Kifc2, Smarca2, Rad23b, Gart,
Kcnn1, Atxn10, Ccdc30, Gng7, Efnb3, Yif1a, Psmb7, Cct5, Ak3, Iqank1, Pdlim2, Mok, Pa2g4, Tubg1, Tigit, Fads2, Tgif2, Smtn, Ism2, Ptk7, Art5, Pmp22, Add1, Gna11, Slc37a4,
Ganc, Egflam, Tinf2, Slc7a1, Ribc2, Brd4, Septin7, Eml3, Maged2, Retsat, Nthl1, Scrn3, Sf1, Myg1, Armh3, Mlst8, Ptpn11, Ooep, U2af1l4, Fst, Plppr2, Wdr76, Usp45, Sema5b, Agr2,
Vps45, Mef2d, Bcas3, Ripply3, Tnfrsf14, Mrps31, Iftap, Cdc37, Bub3, Usp2, Celf2, Amph, Mrgpre, Angptl7, Smc1a, Amhr2, Anxa5, Fam98b, Kcnc4, Rab6a, Ccdc159

Gene set: GSE208096 1 V 0 PROGESTERONE MOUSE
Study: GSE208096
